# 2-deoxy-D-glucose

Organism: Homo sapiens
Source: DSigDB
Evidence: expression signature from Connectivity Map microarrays

Down in MCF7 cells (3):
DNAJA1 HSPA1A HSPA1B

Up in MCF7 cells (44):
AREG ASNS ATP2B1 ATXN1 BET1 CALR CD55 CEBPB CEBPG CREB3L2 DDIT3 DDIT4 DNAJB9 EIF2AK3 GADD45A GDF15 GPR87 HERPUD1 HSPA13 HSPA5 JUN LMO4 MTHFD2 OGT PDLIM5
PMAIP1 PSPH SEC24D SEL1L SLC1A4 SLC7A1 SLC7A11 SMAD3 SON SSR1 TES TGFB2 TMED10 TMED7 TMED7-TICAM2 TXNIP VEGFA VLDLR XPOT
